Organism: Homo sapiens
Source: Enrichr library LINCS L1000 Chem Pert
Set type: genes differentially expressed after treatment with a drug or compound
Resource: https://clue.io/

Up-regulated or higher (16):
- ABI2 (abl interactor 2)
- AMDHD2 (amidohydrolase domain containing 2)
- ARHGAP28 (Rho GTPase activating protein 28)
- ATP6V1C1 (ATPase H+ transporting V1 subunit C1)
- DCAF8 (DDB1 and CUL4 associated factor 8)
- INVS (inversin)
- ITPK1 (inositol-tetrakisphosphate 1-kinase)
- PMAIP1 (phorbol-12-myristate-13-acetate-induced protein 1)
- PMM2 (phosphomannomutase 2)
- PROS1 (protein S)
- PSMD10 (proteasome 26S subunit, non-ATPase 10)
- RNF34 (ring finger protein 34)
- SH3BP5 (SH3 domain binding protein 5)
- ULK2 (unc-51 like autophagy activating kinase 2)
- ZNF232 (zinc finger protein 232)
- ZZEF1 (zinc finger ZZ-type and EF-hand domain containing 1)

Down-regulated or lower (14):
- AKT1 (AKT serine/threonine kinase 1)
- CETN1 (centrin 1)
- BIRC2 (baculoviral IAP repeat containing 2)
- HAVCR1 (hepatitis A virus cellular receptor 1)
- CDKN2D (cyclin dependent kinase inhibitor 2D)
- RETREG2 (reticulophagy regulator family member 2)
- DTNA (dystrobrevin alpha)
- BAD (BCL2 associated agonist of cell death)
- AURKA (aurora kinase A)
- ADH5 (alcohol dehydrogenase 5 (class III), chi polypeptide)
- WASF3 (WASP family member 3)
- RRP1B (ribosomal RNA processing 1B)
- ATXN10 (ataxin 10)
- GRN (granulin precursor)

Set: CPC006 HCC515 24H-menadione-10.0
